Organism: Homo sapiens
Source: CM4AI KOLF21J CRISPRi Gene Perturbation Atlas, Harmonizome

Up-regulated genes (251):
SLC34A1 CT55 PPP1R27 HTR3C ADCK5 IFT43 PCARE ETV3L MSX1 PP2D1 MGP CSTA CRYBB3 FCMR KCNIP4 ASTL SMYD1 PKD2L1 SRSF8 EFHB SLC35D2 C11orf42 SLC39A3 CFAP65 FAM153A
KLHL34 GPR137 FUT6 HTR6 COX6A2 PAX3 ASB10 TMEM100 BSX EIF4E1B PGP WNT3A CPSF4L PIK3C2B LRRC43 TEX101 OPRM1 EEF1A1 UTS2B TENT5C TEX48 TMEM179 DDR1 GPR83 HAS1
ALDH7A1 SLC16A6 LCP2 ERMN RAB44 STARD6 ARL2 MUC1 BCL2L2 TMPRSS12 POLD4 SCML4 CAMKV ERH TF CBY2 AGAP2 CCAR2 KLHL28 TRIM50 CFAP100 DHRS7C LMOD3 ARL14EPL SRD5A2
KRT18 TAOK2 IZUMO4 KRT86 C1GALT1 SLC6A17 CAPN14 RAET1E TGM1 OCM TAF7L HSD3B2 LITAFD FAM221A DPRX TRPV6 MYO1G HES3 ARHGAP31 SPOP SUPT5H DOK7 PDIA2 FCER1G VCX3A
MRLN SLC30A4 CACNA2D4 ZNF32 SLC10A6 LRRC74B GSTT2B PPP1R35 SPEF1 ATP1A4 LCN1 RGPD3 ZIM2 KIF4B PLG IGF2 PPDPFL DTWD2 RBM4B NOG MTERF1 TCF23 LYSMD1 LYZL6 MLANA
LRRC15 LILRB3 TTC36 KCNK7 NCF1 VAV1 OR4M2 MMP3 CFHR4 PDYN ACAP3 GLYAT CEMIP C1orf162 CD5 RBM20 PIP4K2B RBM39 ABHD18 IL16 KLHL13 SLC39A12 SYNJ2BP OR52H1 MS4A4A
CD80 ATOH7 ZC3H11B ACAT2 KRT36 ANGPTL3 RUMY2 SLC6A13 OR56B1 UBA52 HORMAD1 ULBP3 DUSP8 DCSTAMP MEPE IL6 ZAP70 GPR61 TMC6 MZT2B PCDHGA3 URI1 ANKS4B GINS2 FRG2C
KRT80 CYSLTR1 GARIN6 PRAP1 TMBIM4 ARL5C ARMS2 ERVFRD-1 LYLDT1 MYOZ2 SPATA46 MORC2 CFAP107 NUTM2B CPA2 XBP1 PNMT ZC3H12D LRRC56 FAM90A1 BET1L OR2A25 KCNN4 GLUD2 GAD1
DGCR6 SNX20 HK2 LOC124904542 DNASE1L3 POLR3C SBSN RIIAD1 CHTF8 CYP2C19 OXER1 SHCBP1L KLK11 NUTM2D C16orf54 OXGR1 HNF1B DLX3 ACY3 TTC9B VSIR ALKBH8 KY GAL3ST1 MYEOV
LOC122526780 C10orf67 KIAA1755 LGSN CFD CYP27B1 VTN CPA4 BPIFB3 CDH17 EIF4E3 CCDC63 NT5E VWA7 MTMR11 NPFF CRHR1 MINAR2 PLEK ECM1 C4orf50 NUAK2 IL40 BTG4 C8orf89
SLC5A7

Silenced gene: XRCC4
